LJP006 HME1 3H-geldanamycin-10
Homo sapiens, Enrichr library LINCS L1000 Chem Pert

Set type: genes differentially expressed after treatment with a drug or compound
Resource: https://clue.io/

Up-regulated or higher (78):
- ASNS (asparagine synthetase (glutamine-hydrolyzing))
- DDIT3 (DNA damage inducible transcript 3)
- PTGS2 (prostaglandin-endoperoxide synthase 2)
- HSPA13 (heat shock protein family A (Hsp70) member 13)
- HSPH1 (heat shock protein family H (Hsp110) member 1)
- LMO4 (LIM domain only 4)
- ATF4 (activating transcription factor 4)
- DDX10 (DEAD-box helicase 10)
- RGCC (regulator of cell cycle)
- IL6ST (interleukin 6 cytokine family signal transducer)
- BCL2 (BCL2 apoptosis regulator)
- CBLB (Cbl proto-oncogene B)
- KDELR3 (KDEL endoplasmic reticulum protein retention receptor 3)
- PPP1R15A (protein phosphatase 1 regulatory subunit 15A)
- EFNB2 (ephrin B2)
- LGALS2 (galectin 2)
- SOD2 (superoxide dismutase 2)
- CDC42BPA (CDC42 binding protein kinase alpha)
- ODC1 (ornithine decarboxylase 1)
- STC2 (stanniocalcin 2)
- HMOX1 (heme oxygenase 1)
- ARHGEF2 (Rho/Rac guanine nucleotide exchange factor 2)
- NUPR1 (nuclear protein 1, transcriptional regulator)
- HERPUD1 (homocysteine inducible ER protein with ubiquitin like domain 1)
- HSPA1A (heat shock protein family A (Hsp70) member 1A)
- RAD9A (RAD9 checkpoint clamp component A)
- MPPED2 (metallophosphoesterase domain containing 2)
- IL17RB (interleukin 17 receptor B)
- CARS1 (cysteinyl-tRNA synthetase 1)
- HSPA6 (heat shock protein family A (Hsp70) member 6)
- SERP1 (stress associated endoplasmic reticulum protein 1)
- FOLR1 (folate receptor alpha)
- DNAJB1 (DnaJ heat shock protein family (Hsp40) member B1)
- XBP1 (X-box binding protein 1)
- DNAJB9 (DnaJ heat shock protein family (Hsp40) member B9)
- PLCB1 (phospholipase C beta 1)
- SOX9 (SRY-box transcription factor 9)
- ID4 (inhibitor of DNA binding 4)
- ATF3 (activating transcription factor 3)
- ICAM1 (intercellular adhesion molecule 1)
- AARS1 (alanyl-tRNA synthetase 1)
- MANF (mesencephalic astrocyte derived neurotrophic factor)
- NIBAN1 (niban apoptosis regulator 1)
- CRELD2 (CRELD disulfide isomerase 2)
- CHAC1 (ChaC glutathione specific gamma-glutamylcyclotransferase 1)
- CAP2 (cyclase associated actin cytoskeleton regulatory protein 2)
- SLC1A4 (solute carrier family 1 member 4)
- SHMT2 (serine hydroxymethyltransferase 2)
- GFPT1 (glutamine--fructose-6-phosphate transaminase 1)
- MAFF (MAF bZIP transcription factor F)
- AGAP1 (ArfGAP with GTPase domain, ankyrin repeat and PH domain 1)
- HMGCR (3-hydroxy-3-methylglutaryl-CoA reductase)
- TRIB3 (tribbles pseudokinase 3)
- PLPP3 (phospholipid phosphatase 3)
- TNFAIP8 (TNF alpha induced protein 8)
- PDZD2 (PDZ domain containing 2)
- WARS1 (tryptophanyl-tRNA synthetase 1)
- LRIG1 (leucine rich repeats and immunoglobulin like domains 1)
- NFIL3 (nuclear factor, interleukin 3 regulated)
- ME1 (malic enzyme 1)
- G0S2 (G0/G1 switch 2)
- DRC9 (dynein regulatory complex subunit 9)
- RNMT (RNA guanine-7 methyltransferase)
- KLF2 (KLF transcription factor 2)
- HSP90B1 (heat shock protein 90 beta family member 1)
- CD55 (CD55 molecule (Cromer blood group))
- SDF2L1 (stromal cell derived factor 2 like 1)
- SLC2A3 (solute carrier family 2 member 3)
- ALDH1A1 (aldehyde dehydrogenase 1 family member A1)
- HYOU1 (hypoxia up-regulated 1)
- DIO2 (iodothyronine deiodinase 2)
- GLRX (glutaredoxin)
- EMX2 (empty spiracles homeobox 2)
- UGDH (UDP-glucose 6-dehydrogenase)
- GPX3 (glutathione peroxidase 3)
- LARP6 (La ribonucleoprotein 6, translational regulator)
- SLC16A7 (solute carrier family 16 member 7)
- H1-0 (H1.0 linker histone)

Down-regulated or lower (28):
ACTA2 CCN1 CCND1 CCNE2 CCNF CD93 CNDP2 CYP2B7P EOGT GOLGA8A IGFBP7 KDM3A LY75 LYPLA1 MAMLD1 MTERF3 OLFM4 P2RX5 PLAGL1 PLAT PLK1 POLR3K RPS26 SESN1 SNAP25
TXNDC9 VCAN ZBTB16
